Prmt5 Mouse Embryonic Fibroblasts knockout GSE45284
Mus musculus, Enrichr library RNA-Seq Disease Gene and Drug Signatures from GEO

Study: GSE45284
Set type: genes differentially expressed between conditions of a GEO RNA-seq study
Resource: http://www.ncbi.nlm.nih.gov/geo/

Up-regulated or higher (497):
Atp11a, Impact, Col12a1, Rbm39, Gm21092, Pam, Arhgef12, Ubr4, Enc1, Mmp13, Ccnd1, Mthfr, Cep170, Pcdhgc3, Srsf11, Gvin2, Chd6, Bmp1, Itga8, Pappa, Myh9, Rigi, Htr2a, Mmp14, Golga3,
Myh10, Ercc5, Ptk7, Gbp6, Amot, Flna, Msn, Sidt2, Gpnmb, Bod1l, Akap13, Rai14, Skic3, Nktr, Ireb2, Dst, Aff4, Plin2, Ttc28, Tanc1, Arhgap35, Etnk1, Sorbs2, Ltbp1, Ano6,
Fam91a1, Bltp3b, Atf7ip, Ifih1, Lamb1, Gbp2, Kmt2d, Slit3, Actn1, Igfbp3, Fbn1, Mga, Slc6a6, Mbnl2, Piezo1, Serinc3, Kif1a, Gm2223, Tor3a, Slc25a36, Iigp1, Agrn, Trim56, Camsap2, Cd55,
Nfat5, Thoc2, Sulf2, Fat1, H2-T10, Ston1, Ifit3b, F3, Baz2a, Nedd4, Phldb2, Lrig1, Ccng1, Pxdn, Aff1, Csf1, Zfhx4, Col4a2, Irgm1, Thbs1, Gas6, Kirrel1, Adamts1, Krit1, Lgals9,
Htr1b, Trip11, Akap12, Son, Tap1, Man1a, Chd3, Fryl, Atp13a3, Cald1, Exoc4, Peak1, Oasl2, Ampd2, Mdm2, Nlrc5, Trrap, Map4k3, Smg1, Dnaaf9, Sf3b1, Ankfy1, Bgn, Akap9, Ifit1,
Timp3, Hspg2, Itpr1, Ifi44, Tgoln1, Svep1, Mmp10, Setd5, Gpc6, Plxna1, Flnb, Mast4, Myo5a, Rgs16, Sptbn1, Dpysl3, Ptgs1, Mcam, Srrm2, Dync1h1, Ccnl2, Mtus1, Prpf38b, Eif4a2, Tcirg1,
Ank3, Gtf3c1, mt-Nd4, Itm2b, Vcam1, Grem2, Dpy19l1, Gm5537, Huwe1, Apbb2, Tnn, Serping1, Rbm5, Rsrp1, Skil, Ash1l, Taok1, Asph, Lmod1, Luzp1, Myo10, Hook3, Gask1b, Ogt, Map4k4,
9930111J21Rik2, Rps2-ps10, Tnfrsf11b, Ctsd, Srek1, Plxnb2, Rps18-ps6, Cep170b, Itga11, Dmpk, Pkd1, Usp9x, Phc3, Adamtsl3, Irf7, Gns, Trim30a, Ddx3x, Chd8, Grem1, Palld, Eln, Utrn, Adcy6, Tmem72,
Trim12c, Esyt2, Stat1, Nisch, Nrp1, AC149090, Cpt1a, Abhd4, Ccl2, Kidins220, Zc3hav1, Rgs5, Tnks, Ptgs2, Clu, Slc7a2, Abcc5, Trim25, Dtx3l, Col4a1, Wnk1, Bst2, Kif1b, Flrt2, Slc44a2,
Srcap, Zfp106, Col4a5, Lima1, Tapbp, Cask, Supt6, Pja2, Ubr5, Vps13c, Kmt2a, Parp12, Actg2, Brwd1, mt-Nd4l, Igsf10, Col7a1, Epb41l2, Steap4, Nipbl, Stat2, Dlg5, Ifi204, Ppp1r12a, Ctnnd1,
AW549877, Pdgfrb, Snrnp200, Man2a1, Mapk8ip3, Fnip1, Pml, Ifit3, Cp, Col18a1, Tnc, H2-K1, mt-Nd2, Galnt18, Lamc1, Lpp, Parp14, Inhba, Atrx, Rock2, Pde4dip, Rsad2, Golim4, Gbp7, Atp2b4,
Arhgef5, Golga4, Lipa, Isg15, Ctxnd1, F2r, Lrp1, Ptpn14, Usp34, Rictor, Usp18, Adar, Spag9, Vcan, Atrn, Adamts10, Nbea, Tmtc3, Lrp5, Mmp2, Peg3, Eda2r, Phf3, Nid1, Ahnak,
Tulp4, Prrc2c, Fndc3a, Ccn4, Myo1e, Bptf, Cxcl10, Ece1, Eif2ak2, Irs1, Glg1, Gria3, Cemip, Ano3, Loxl2, Cflar, Herc2, Arhgap21, Ep300, Igtp, Adamts12, Serpine2, Fgf2, H2-D1, Lum,
Ubp1, Nrp2, Plk2, Ralgapb, C3, Parp9, Edem3, Samd9l, Irgm2, Lnpep, Gvin1, Leng8, Map1a, mt-Nd5, Birc6, Copa, Nsd1, Ddx24, Ptprd, Lgals3bp, Uba6, Abca1, Uba7, Man2a2, Ifit2,
Mef2a, Mdn1, Tcaf1, Pkd2, Gramd1a, Lrrc15, Dcn, Ltbp2, Zzef1, Myof, Pakap, Cpd, Prelp, Filip1l, Rnf213, Hmga1b, Cnot1, Lrp6, Itgb1, Igfbp5, Cd109, Masp1, Prrc2b, Fat4, Timp2,
Trip12, Xrn1, Usp24, Cdh11, Tjp1, Ifi211, Slc25a37, Itgav, Helz2, Amotl1, Rtp4, Secisbp2l, Nlgn2, Gm42927, Trim44, Serpine1, Mycbp2, Slc38a2, Lama4, Aplp2, Adam9, Cdkn1a, Fgfr1, Ascc3, Pdlim5,
Map1b, Mical2, Robo2, Nos2, Ddr2, B2m, Erbin, Zeb1, Nav1, Antxr1, Wdfy3, Cyp1b1, Col6a3, Ago3, Plod2, Sel1l, Kif5b, Irf9, AC152063, Ccl5, Bmpr2, Zbp1, Jmjd1c, Hnrnph1, Cbl,
Wnt5a, Ubr3, Il1rap, Prpf8, Arid5b, Rgs4, Ube2l6, Dpp8, Golgb1, Pnisr, Trio, Tns1, Igf1r, Apc, Gpm6b, Ccn2, Susd6, Tgfb3, Ankrd17, Tpp1, Ube4a, Osmr, Pbx1, Tead1, Egfr,
Zfr, Vcl, Prpf4b, Sema3c, Vps13d, Iqgap1, Myh11, Bltp1, Slit2, Igfbp7, Ranbp2, Adam19, RP23-145I16, Eif3a, Postn, Col8a1, Ifitm3, Ccnd2, Sorbs1, Picalm, Fmod, Ncor1, Xaf1, Mmp3, Trp53inp1,
Tor1aip2, Sacs, Saa3, Ktn1, Trpm7, Fn1, Tcn2, Ago2, Stox2, Prpf39, Hectd1, Gbp3, Pik3c2a, Znfx1, Tll1, Lama5, Zbed6, Macf1, Tut7, Ifi203, Igf2r, Fndc3b

Down-regulated or lower (496):
Acly, Acta2, Actb, Actg1, Actr3, Aebp1, Ahcy, Akr1a1, Akt1, Aldoa, Anapc5, Angptl2, Anln, Anp32b, Anxa1, Anxa2, Anxa5, Anxa6, Anxa8, Ap2m1, Arf1, Arf4, Arhgdia, Arhgdib, Arl1,
Arl6ip5, Arpc1b, Arpc2, Asns, Atf4, Atf5, Atp1a1, Atp5f1a, Atp5f1b, Atp5mc3, Bsg, Btf3, Bzw1, Calm1, Calm2, Calr, Calu, Capns1, Capzb, Cav1, Cavin1, Cavin2, Cbr2, Ccdc80, Cct2,
Cct3, Cct4, Cct5, Cct7, Cct8, Cd63, Cd9, Cdc37, Cdc42, Cdk4, Cdv3, Cfl1, Ckap4, Clic1, Clta, Cnbp, Cnn2, Coch, Col1a1, Col1a2, Col2a1, Col3a1, Col5a2, Col6a1, Col6a2,
Cox4i1, Crlf1, Csde1, Cst3, Ctnnb1, Ctsa, Ctsb, Cttn, Cxcl5, Cyb5r3, Dctn2, Ddb1, Ddost, Ddx1, Ddx3y, Dstn, Dynll1, Eef1a1, Eef1b2, Eef1d, Eef1g, Eef2, Efemp2, Eif1, Eif1a,
Eif2s2, Eif3b, Eif3c, Eif3d, Eif3e, Eif3f, Eif3h, Eif3i, Eif4a1, Eif4b, Eif4g2, Eif4h, Eif5, Eif5a, Emp1, Eno1, Eno1b, Eprs1, Esd, Fasn, Fbln2, Fdps, Fkbp10, Fkbp1a, Fkbp4,
Fscn1, Fth1, Ftl1, G3bp1, Gabarap, Gapdh, Gars1, Gdi2, Ghitm, Gja1, Glipr2, Glud1, Gm10123, Gm10275, Gm10288, Gm12918, Gm15500, Gm29216, Gm4332, Gm5641, Gm7336, Gm7536, Gm8355, Gm9794, Gm9843,
Gnai2, Gnas, Gnb1, Gnb2, Gpi1, Gpx1, Gpx4, Grb10, Gsn, H2az1, H3f3a, H3f3b, Hdgf, Hdlbp, Hmga1, Hmga2, Hmgb1, Hmgcs1, Hmgn1, Hmgn2, Hnrnpa1, Hnrnpa2b1, Hnrnpab, Hnrnpc, Hnrnpf,
Hnrnpk, Hnrnpl, Hnrnpm, Hnrnpu, Hsp90aa1, Hsp90ab1, Hsp90b1, Hspa5, Hspa8, Hspa9, Hspd1, Hspe1, Idh2, Igfbp4, Il1rl1, Il6st, Impdh2, Ipo5, Kif20a, Kpna2, Kpnb1, Lamp1, Lars2, Ldha, Lgals1,
Lgals3, Lmna, Lox, Loxl1, Lrrc32, Lrrc59, Lyz2, Maged1, Marcks, Mcm6, Mdh2, Mfge8, Mgp, Mif, Mki67, Mlf2, Morf4l1, Morf4l2, Mrfap1, mt-Atp6, mt-Co2, mt-Co3, mt-Cytb, mt-Nd1, mt-Nd3,
mt-Nd6, Mt1, Mt2, Psap, Mtch1, Mybbp1a, Myl12a, Myl6, Naca, Nap1l1, Nars1, Niban2, Nme1, Nme2, Nono, Nop56, Npm1, Nucleolin, Oat, Oaz1, Ogn, Ostc, Oxct1, P4hb, Pa2g4, Pabpc1,
Paics, Pcbp2, Pcna, Pcolce, Pdia3, Pdia4, Pdia6, Pebp1, Pfkl, Pfn1, Pgam1, Pgd, Pgk1, Pgrmc1, Phgdh, Pkm, Plp2, Ppia, Ppib, Ppp1ca, Ppp2ca, Prc1, Prdx1, Prdx2, Prelid1,
Prg4, Prmt1, Prmt5, Prpf19, Psat1, Psma7, Psmd2, Psmd8, Ptbp1, Ptma, Ptms, Ptp4a2, Ptx3, Qsox1, Rac1, Rack1, Rad21, Rad23b, Raly, Ran, Ranbp1, Rangap1, Rbbp4, Rbbp7, Rbm3,
Rcn1, Rcn3, Rhoa, Rhoc, Rnf10, Rnh1, Rpa1, Rpl10, Rpl10-ps3, Rpl10a, Rpl10a-ps1, Rpl11, Rpl13, Rpl13a, Rpl14, Rpl15, Rpl15-ps3, Rpl17, Rpl18, Rpl18a, Rpl19, Rpl21, Rpl22, Rpl22l1, Rpl23,
Rpl23a, Rpl24, Rpl26, Rpl27-ps3, Rpl27a, Rpl28, Rpl28-ps1, Rpl29, Rpl3, Rpl30, Rpl31, Rpl31-ps8, Rpl32, Rpl34, Rpl35, Rpl35a, Rpl35rt, Rpl36a-ps2, Rpl36a, Rpl36al, Rpl37, Rpl37a, Rpl38, Rpl39, Rpl4, Rpl41,
Rpl6, Rpl7, Rpl7a, Rpl8, Rpl9, Rplp0, Rplp1, Rplp2, Rpn1, Rpn2, Rps10, Rps11, Rps12, Rps12-ps3, Rps13, Rps14, Rps15, Rps15a, Rps16, Rps16-ps2, Rps17, Rps18, Rps19, Rps2, Rps20,
Rps21, Rps23, Rps23-ps1, Rps24, Rps25, Rps26, Rps27, Rps27a, Rps28, Rps29, Rps3, Rps3a1, Rps4x, Rps5, Rps6, Rps6-ps4, Rps7, Rps7-ps3, Rps8, Rps9, Rpsa, Rpsa-ps10, Rrbp1, Rrm1, Rrm2,
Rtn4, Ryk, S100a10, S100a11, S100a4, S100a6, Sar1a, Sars1, Scd2, Scpep1, Sdc4, Sec13, Sec61a1, Serbp1, Serf2, Serp1, Serpinb6a, Serpinh1, Set, Sfpq, Spp1, Shmt2, Slc25a3, Slc25a4, Slc25a5,
Slc39a7, Smc4, Snd1, Snx5, Sparc, Spcs3, Sqstm1, Srsf1, Srsf2, Srsf3, Ssr1, Ssr3, Ssrp1, Stip1, Stmn1, Strap, Sulf1, Sumo2, Surf4, Swi5, Taf15, Tagln, Tagln2, Tceal9, Tcp1,
Timp1, Tle5, Tm4sf1, Tmed2, Tmed9, Tmsb10, Tmsb4x, Top2a, Tpi1, Tpm1, Tpm2, Tpm3, Tpm4, Tpt1, Tpt1-ps3, Tpx2, Trim28, Tuba1a, Tuba1b, Tuba1c, Tubb4b, Tubb5, Tubb6, Txn1, Txndc5,
Txnrd1, Uba1, Uba52rt, Ubb, Ubc, Ube2d3, Ube2s, Vat1, Vcp, Vdac1, Vdac3, Vim, Ybx1, Ybx3, Ywhab, Ywhae, Ywhah, Ywhaq, Ywhaz
